TEX264
Homo sapiens, CM4AI KOLF21J CRISPRi Gene Perturbation Atlas, Harmonizome

Up-regulated genes (204):
IL1R1, CD79A, IGFL3, CCDC38, GFY, PRG4, TRAT1, FZD1, DEFB4A, MAP3K19, TBC1D5, CSMD3, KCNC2, TNS4, CCDC47, PIRT, TMEM88, BLNK, PF4V1, SACK1A, SLC26A9, CYP2C19, SURF6, KLHL1, KCNJ9,
GIMAP4, MAGEB17, OR4D1, GAD2, PPEF1, LPO, AGAP2, PTPRQ, PSMC3, DEFB131B, SLC17A8, LRRC24, OTC, MOBP, PTGR3, COX5A, FNDC9, WDR64, PAGE4, PAFAH1B2, FFAR4, GPX7, TSLP, BCL2L15, PRR18,
ANKRD62, PRSS55, CAMK2N2, THSD7A, SLN, TBXA2R, SAMD11, ZACN, IZUMO1, SPINT2, KCNE2, IL22RA1, TENT5C, PCDH8, CUTA, SF1, ZEB2, ULBP3, RFX7, SPINK9, PADI1, FBXW8, SMARCE1, USP17L7, OAZ3,
RNF115, VCX3A, TAS2R13, EYA4, OR6X1, GTSF1, FGF10, TMPRSS13, SLC9C2, GRAPL, CDK5RAP1, SLC25A38, SSTR5, ZNF518B, TRPM2, ABHD15, ANKS1A, CA1, MAJIN, HYAL3, TPPP2, CACNA1S, CCDC9B, CRYL1, MDFIC2,
CIMAP1B, STOML3, BTNL9, STRIT1, CXorf58, PNMA6F, TNFSF4, OR14A2, TRPV2, RAG2, HECTD1, NPC1L1, ARHGDIA, ZNF322, MMP10, SIGLEC7, SLC17A7, RHOV, ZG16B, TPH1, CSDC2, RBM48, H2BC3, PGD, DERA,
NXPH4, POPDC2, HTR4, ATOH8, CATSPERH, SPMAP2L, CITED2, ERGIC3, PCDHGB1, ZC3H4, ABTB1, SMIM28, IRF5, CDH5, OR51M1, PCBP4, INHA, C19orf67, LMNTD2, PLA2G4A, STYXL2, ETNPPL, TMEM86B, CYSLTR1, IL17B,
SLC4A1, PODN, ATOH7, IDNK, CTR9, BSX, SLC5A7, RBM33, CTSF, DPYSL2, CLEC4D, SSBP1, TM4SF18, IL5RA, GJA10, AMBRA1, SPINK13, MS4A6E, TBX15, SPTBN5, PXDN, ICAM5, SEPTIN3, AJM1, KLK6,
TTC9B, GGT1, SPOCK2, IL40, LOXL4, LTF, H2BK1, PANK1, ZFP57, FOXC2, ZNF280A, RIT2, CD5, CFAP73, KCNK9, OSTN, SP6, HIGD2B, RNF183, MAP4, HCLS1, ARL11, CIBAR2, C9orf50, GPR141,
SEMA4A, IRAG2, MYCT1, BGN
